Organism: Homo sapiens
Source: CM4AI KOLF21J CRISPRi Gene Perturbation Atlas, Harmonizome

Up-regulated genes (233):
KLF4, ZSCAN31, OVCH1, ORM2, CA1, PIKFYVE, OR5P3, CRYBB3, PIH1D2, GPR101, LIG1, LCN15, DDX53, NCOA3, RNLS, CFAP97D2, UMODL1, SLMAP, ST8SIA6, WNK4, LANCL3, NPFF, ZNF556, UROC1, RLBP1,
KL, CLEC5A, NCOR2, EGR2, PPP1R12C, AP2A1, GCOM1, CIMAP1B, CYP1A2, SPMIP3, ATP10B, CD48, SHE, AQP1, LRRC31, TMEM237, SLC1A5, SEC14L3, SMOC2, ABHD17C, TTC29, BLM, LHX2, ERICH3, FANCC,
CPQ, TOMT, HTRA4, CEACAM6, RTN4RL1, FGFBP1, ALDH1B1, FNDC9, WDFY4, BRINP3, SMPD1, TMEM151A, RUNDC3A, ATXN1, CACNG3, LFNG, SLC6A20, SLC5A7, ALDH3B2, IFIT1B, ARMCX5-GPRASP2, ZNF467, SLC38A11, CASQ1, NDST4,
PBX4, FAM114A1, TXNDC9, PPM1H, KLF1, SLC45A2, PIP, SIRPD, MUC22, SHISA9, ATMIN, SLC17A3, RB1, F2, MS4A4A, C1orf202, SLC17A1, GNAQ, FNDC1, BIN2, PSG3, HLA-DPA1, BTLA, PRX, FUOM,
GLT1D1, FOXD1, SCRT2, PRR15L, ZNF492, CLEC14A, TAF5L, SMIM32, SCG3, DND1, PLK3, SOSTDC1, ERAP2, NKAIN3, PRB3, SPATA22, FCN1, MS4A13, SPRR1B, ENTPD2, LY6L, KLK5, PIGZ, MIA, RNASEL,
SIX2, CECR2, CXXC1, STEAP4, DUS4L, CD3E, MEIOSIN, ASB4, PAX5, LVRN, ZNF654, GSDMC, H2BW1, AVPR1B, GJA5, BLNK, ABCA4, OTOF, KCNK4, GMFB, KIAA1755, OR2AG1, SLC26A1, HES3, GRB14,
C5AR2, KCNE2, ZNF260, B3GNT3, PCDHGB5, COL3A1, NPY5R, GNG8, HRCT1, OR56B1, ADGRA2, NUDT4, IDH3B, PPEF2, TBX20, GPR6, ARHGEF4, HMGCS1, AFF1, USP9X, CMBL, RAMP3, HYKK, ARHGAP15, ZNF616,
TRIM29, VWA5B2, ITPKA, MYF6, CPHXL, DNMT3B, ENDOU, CSPG4, NXPE2, TBX18, ERLN, GDNF, SERPINB3, NPAS4, KANSL2, MKKS, CCDC87, PTK6, CD8A, DST, CDK5, RASAL2, CYP4F12, WDR36, TAAR1,
OLFM3, XRCC2, TACC1, FER1L6, CHRNA2, TMPRSS11A, OCSTAMP, GSC, PVRIG, MEIKIN, NLRP1, PLAGL1, TG, PHF24, GNAT3, HSD17B3, GOLGA6C, NRSN1, FER, DSG1, PENK, LCNL1, TTC4, MAB21L3, LTBP2,
PARP12, C19orf67, TANGO2, RFTN2, ART1, OR2D2, S100A2, SDHC

Silenced gene: RETREG2
